Organism: Homo sapiens
Source: Harmonizome dataset Tahoe Therapeutics Tahoe 100M Perturbation Atlas
Set type: drug perturbation
Association: gene-drug perturbation associations by differential expression of gene following drug perturbation
Measurement: gene expression by RNA-seq

Increased expression (100):
- HSP90AA1 (heat shock protein 90 alpha family class A member 1)
- RPS6 (ribosomal protein S6)
- RPS8 (ribosomal protein S8)
- RPS12 (ribosomal protein S12)
- TPT1 (tumor protein, translationally-controlled 1)
- FTL (ferritin light chain)
- RPL37A (ribosomal protein L37a)
- MUC6 (mucin 6, oligomeric mucus/gel-forming (gene/pseudogene))
- IFIT2 (interferon induced protein with tetratricopeptide repeats 2)
- B2M (beta-2-microglobulin)
- MT2A (metallothionein 2A)
- LOC102724023 (glutamine amidotransferase class 1 domain containing 3B)
- RPL9 (ribosomal protein L9)
- RPS3 (ribosomal protein S3)
- VEGFA (vascular endothelial growth factor A)
- POTEF (POTE ankyrin domain family member F)
- RPS19 (ribosomal protein S19)
- GBE1 (1,4-alpha-glucan branching enzyme 1)
- SYNE2 (spectrin repeat containing nuclear envelope protein 2)
- TFF1 (trefoil factor 1)
- CALM1 (calmodulin 1)
- HSP90AB1 (heat shock protein 90 alpha family class B member 1)
- KTN1 (kinectin 1)
- RPS17 (ribosomal protein S17)
- FOSB (FosB proto-oncogene, AP-1 transcription factor subunit)
- ZC3HAV1 (zinc finger CCCH-type containing, antiviral 1)
- RPL31 (ribosomal protein L31)
- RPS2 (ribosomal protein S2)
- ERC2 (ELKS/RAB6-interacting/CAST family member 2)
- HSPD1 (heat shock protein family D (Hsp60) member 1)
- ISG15 (ISG15 ubiquitin like modifier)
- RPS26 (ribosomal protein S26)
- EXT1 (exostosin glycosyltransferase 1)
- ENO2 (enolase 2)
- RPS27 (ribosomal protein S27)
- ALCAM (activated leukocyte cell adhesion molecule)
- DSTN (destrin, actin depolymerizing factor)
- RPL35A (ribosomal protein L35a)
- SIK3 (SIK family kinase 3)
- EGFR (epidermal growth factor receptor)
- TPM4 (tropomyosin 4)
- MUC13 (mucin 13, cell surface associated)
- IFI27 (interferon alpha inducible protein 27)
- SOX4 (SRY-box transcription factor 4)
- APLP2 (amyloid beta precursor like protein 2)
- RPL36 (ribosomal protein L36)
- RPL37 (ribosomal protein L37)
- TUBA1B (tubulin alpha 1b)
- SVIL (supervillin)
- RPL26 (ribosomal protein L26)
- DNAJA1 (DnaJ heat shock protein family (Hsp40) member A1)
- PPP1R15A (protein phosphatase 1 regulatory subunit 15A)
- TMSB10 (thymosin beta 10)
- MBNL1 (muscleblind like splicing regulator 1)
- ENO1 (enolase 1)
- EEF1G (eukaryotic translation elongation factor 1 gamma)
- EZR (ezrin)
- RPS27A (ribosomal protein S27a)
- MARCHF3 (membrane associated ring-CH-type finger 3)
- PSMA7 (proteasome 20S subunit alpha 7)
- NUCB2 (nucleobindin 2)
- RPL23 (ribosomal protein L23)
- NFKBIA (NFKB inhibitor alpha)
- ANXA1 (annexin A1)
- RPS13 (ribosomal protein S13)
- RPS14 (ribosomal protein S14)
- JUN (Jun proto-oncogene, AP-1 transcription factor subunit)
- RIGI (RNA sensor RIG-I)
- VCAN (versican)
- RPLP1 (ribosomal protein lateral stalk subunit P1)
- LMNA (lamin A/C)
- HLA-A (major histocompatibility complex, class I, A)
- CRY1 (cryptochrome circadian regulator 1)
- ACTG1 (actin gamma 1)
- BRD2 (bromodomain containing 2)
- ZFP36 (ZFP36 zinc finger CCCH-type)
- TXNIP (thioredoxin interacting protein)
- UQCRB (ubiquinol-cytochrome c reductase binding protein)
- CXCL8 (C-X-C motif chemokine ligand 8)
- AFF1 (ALF transcription elongation factor 1)
- GPBP1 (GC-rich promoter binding protein 1)
- GOLGB1 (golgin B1)
- HDGF (heparin binding growth factor)
- LGR4 (leucine rich repeat containing G protein-coupled receptor 4)
- YWHAH (tyrosine 3-monooxygenase/tryptophan 5-monooxygenase activation protein eta)
- CSTB (cystatin B)
- SQSTM1 (sequestosome 1)
- CRIM1 (cysteine rich transmembrane BMP regulator 1)
- CEACAM5 (CEA cell adhesion molecule 5)
- ZFP36L1 (ZFP36 like 1 zinc finger CCCH-type)
- PRDX2 (peroxiredoxin 2)
- PLOD2 (procollagen-lysine,2-oxoglutarate 5-dioxygenase 2)
- TPI1 (triosephosphate isomerase 1)
- IFIT3 (interferon induced protein with tetratricopeptide repeats 3)
- BNIP3 (BCL2 interacting protein 3)
- RPL18 (ribosomal protein L18)
- FBXO11 (F-box protein 11)
- FOS (Fos proto-oncogene, AP-1 transcription factor subunit)
- IFIH1 (interferon induced with helicase C domain 1)
- PITPNC1 (phosphatidylinositol transfer protein cytoplasmic 1)

Decreased expression (100):
HSPA5, CEMIP, SLC7A11, RNF43, ANXA2, SPTBN1, FAT1, MDM2, AHNAK, GAPDH, NALF1, PIGR, TNS4, ZFAND3, KRT8, GPHN, NFIA, RBM39, ACTN4, MED13L, CADPS, PABPC1, SCD, ITGA6, ARHGAP32,
NCOR1, PRSS3, AGAP1, ONECUT3, OGA, H1-0, KDM3A, TNFRSF10B, FLNB, SMYD3, MON2, HDLBP, GPRC5A, PRAG1, ETNK1, CANX, GMDS, ANTXR2, FBXW7, PKP2, ANKRD17, SHROOM3, RAB10, KDM7A, GSK3B,
SETD5, CDH17, MYH9, MBD5, GOLGA4, PUM2, PNISR, DLG1, EPCAM, COG5, MACF1, FOXO1, VCL, USP34, CD44, TGFBR2, MBNL2, TRIM2, NF1, PPP2R2A, CLTC, RAB1A, GPCPD1, MICAL2, CD55,
HSD17B12, BIRC6, TBL1XR1, PAN3, ITPRID2, APBB2, SERINC5, ANK3, ABHD2, IARS1, TBC1D5, PTBP3, RHPN2, SLCO1B3, NPM1, LRBA, ANKRD10, MARCHF6, PARP4, TFRC, ITFG1, METTL15, SREBF2, CD46, GFPT1

Gene set: Tomivosertib_LS 180
Tomivosertib perturbation in LS 180 cell line (Tahoe Therapeutics)
